CPC009 MCF7 24H-BRD-K53461563-10.0
Homo sapiens, Enrichr library LINCS L1000 Chem Pert

Set type: genes differentially expressed after treatment with a drug or compound
Resource: https://clue.io/

Up-regulated or higher (125):
- ACOT7 (acyl-CoA thioesterase 7)
- ACTL7A (actin like 7A)
- ADAM10 (ADAM metallopeptidase domain 10)
- ADH5 (alcohol dehydrogenase 5 (class III), chi polypeptide)
- ADRB1 (adrenoceptor beta 1)
- AGRN (agrin)
- AKR1C2 (aldo-keto reductase family 1 member C2)
- ALPG (alkaline phosphatase, germ cell)
- AMOT (angiomotin)
- ANGEL2 (angel homolog 2)
- ANK1 (ankyrin 1)
- AOX1 (aldehyde oxidase 1)
- APEH (acylaminoacyl-peptide hydrolase)
- ASAP3 (ArfGAP with SH3 domain, ankyrin repeat and PH domain 3)
- ASCL1 (achaete-scute family bHLH transcription factor 1)
- ASRGL1 (asparaginase and isoaspartyl peptidase 1)
- ATP2B1 (ATPase plasma membrane Ca2+ transporting 1)
- BNC2 (basonuclin zinc finger protein 2)
- C12orf43 (chromosome 12 open reading frame 43)
- CALM1 (calmodulin 1)
- CAMK2B (calcium/calmodulin dependent protein kinase II beta)
- CARHSP1 (calcium regulated heat stable protein 1)
- CASP6 (caspase 6)
- CAV2 (caveolin 2)
- CCL11 (C-C motif chemokine ligand 11)
- CCNF (cyclin F)
- CCNL1 (cyclin L1)
- CD24 (CD24 molecule)
- CD40 (CD40 molecule)
- CDC14A (cell division cycle 14A)
- CDC14B (cell division cycle 14B)
- CDH6 (cadherin 6)
- CHMP4A (charged multivesicular body protein 4A)
- COMT (catechol-O-methyltransferase)
- CPOX (coproporphyrinogen oxidase)
- CST6 (cystatin E/M)
- CUEDC1 (CUE domain containing 1)
- CYP2A7P1 (cytochrome P450 family 2 subfamily A member 7 pseudogene 1)
- CYP2J2 (cytochrome P450 family 2 subfamily J member 2)
- DECR2 (2,4-dienoyl-CoA reductase 2)
- EBP (EBP cholestenol delta-isomerase)
- EDAR (ectodysplasin A receptor)
- ERC2 (ELKS/RAB6-interacting/CAST family member 2)
- ERGIC3 (ERGIC and golgi 3)
- EYA2 (EYA transcriptional coactivator and phosphatase 2)
- FAM53B (family with sequence similarity 53 member B)
- FEZ2 (fasciculation and elongation protein zeta 2)
- FGF21 (fibroblast growth factor 21)
- FUS (FUS DNA/RNA binding protein)
- FXR1 (FMR1 autosomal homolog 1)
- GDI2 (GDP dissociation inhibitor 2)
- GPER1 (G protein-coupled estrogen receptor 1)
- GRM4 (glutamate metabotropic receptor 4)
- GYS1 (glycogen synthase 1)
- H2AX (H2A.X variant histone)
- HCRTR2 (hypocretin receptor 2)
- HDAC1 (histone deacetylase 1)
- HESX1 (HESX homeobox 1)
- HLTF (helicase like transcription factor)
- IER3IP1 (immediate early response 3 interacting protein 1)
- IFT122 (intraflagellar transport 122)
- ISG20 (interferon stimulated exonuclease gene 20)
- ITSN2 (intersectin 2)
- KDELR3 (KDEL endoplasmic reticulum protein retention receptor 3)
- KDM6A (lysine demethylase 6A)
- KIAA0509
- KLK10 (kallikrein related peptidase 10)
- KLK2 (kallikrein related peptidase 2)
- LAMB4 (laminin subunit beta 4)
- LINC00472 (long independently transcribed non-coding RNA 472)
- LOC100506469
- MACROH2A1 (macroH2A.1 histone)
- MEAK7 (MTOR associated protein MEAK7)
- MISP (mitotic spindle positioning)
- NALF2 (NALCN channel auxiliary factor 2)
- NCKAP1 (NCK associated protein 1)
- NPHP4 (nephrocystin 4)
- NRSN2 (neurensin 2)
- NRTN (neurturin)
- NTS (neurotensin)
- NUP98 (nucleoporin 98 and 96 precursor)
- OPRM1 (opioid receptor mu 1)
- PDE3B (phosphodiesterase 3B)
- PDE4DIP (phosphodiesterase 4D interacting protein)
- PECR (peroxisomal trans-2-enoyl-CoA reductase)
- PLSCR2 (phospholipid scramblase 2)
- PLXDC1 (plexin domain containing 1)
- PLXNA1 (plexin A1)
- PODXL (podocalyxin like)
- PPFIBP2 (PPFIB scaffold protein 2)
- PPIA (peptidylprolyl isomerase A)
- PPP1R14B (protein phosphatase 1 regulatory inhibitor subunit 14B)
- PROM1 (prominin 1)
- PROS1 (protein S)
- PRR16 (proline rich 16)
- RASGRF1 (Ras protein specific guanine nucleotide releasing factor 1)
- RIPOR1 (RHO family interacting cell polarization regulator 1)
- RNASEH2A (ribonuclease H2 subunit A)
- RPAP1 (RNA polymerase II associated protein 1)
- RPL18 (ribosomal protein L18)
- RREB1 (ras responsive element binding protein 1)
- SIKE1 (suppressor of IKBKE 1)
- SLC22A1 (solute carrier family 22 member 1)
- SLC26A1 (solute carrier family 26 member 1)
- SLC29A1 (solute carrier family 29 member 1 (Augustine blood group))
- SLC30A10 (solute carrier family 30 member 10)
- SLC38A6 (solute carrier family 38 member 6)
- SLC3A2 (solute carrier family 3 member 2)
- SNAPC3 (small nuclear RNA activating complex polypeptide 3)
- SOX11 (SRY-box transcription factor 11)
- SRC (SRC proto-oncogene, non-receptor tyrosine kinase)
- SRPK3 (SRSF protein kinase 3)
- SSTR3 (somatostatin receptor 3)
- STK10 (serine/threonine kinase 10)
- SYNRG (synergin gamma)
- TCF12 (transcription factor 12)
- TCF3 (transcription factor 3)
- TGM4 (transglutaminase 4)
- TLK1 (tousled like kinase 1)
- TMEM156 (transmembrane protein 156)
- TMT1A (thiol methyltransferase 1A)
- WSB1 (WD repeat and SOCS box containing 1)
- ZNF132 (zinc finger protein 132)
- ZYX (zyxin)
- ZZEF1 (zinc finger ZZ-type and EF-hand domain containing 1)

Down-regulated or lower (64):
AAK1, ABCC5, ABCC6, ACOX1, ADRA1A, AJAP1, ANKRD2, APOE, APOOL, AQP7, ASS1, ATN1, ATP2B3, BABAM2, BAZ2A, CA5BP1, CADM4, CCNC, CDC14B, CDC42EP4, CDK10, CDK17, CDKN2A, CHML, CHP2,
COCH, COL4A3, COMMD8, COX7C, CPA2, CRBN, CRYGB, CRYGC, CUL9, CYP2E1, CYP3A43, DFFB, DHRS11, DSN1, ENPP1, EXT2, FAM149B1, FKBP4, GOLGB1, GUCY1A2, HLA-DRA, ITM2B, KIF18B, LIMCH1, NRIP3,
OSGIN1, PPP2R3B, PTPN21, PXN, SLC25A4, STAT5B, TUBB6, ZMIZ1, ZNF443, ZSCAN2, ZSCAN5A, ZSWIM1, ZWILCH, ZWINT
